# Genes Down-Regulated In Expression In Cerebrum Of 18 Wk R6/1 HD Mice GSE3621

Organism: Mus musculus
Source: Enrichr library HDSigDB Mouse 2021
Set type: gene signatures collected for Huntington's disease research
Resource: https://www.hdinhd.org/

Genes (301):
Nedd4l, Prkcb, Pamr1, Rgs9, Rasgrf2, Rhobtb2, Cabp1, Coch, Cyp46a1, Tyro3, Tm6sf2, Egr2, Malat1, Daam1, Rgs11, Htr1a, Kctd16, Etv5, Sstr4, Kcnip3, Nos1ap, Abi3bp, Cacnb1, Cckbr, Sstr2,
Dusp18, Pkp2, Slc6a3, Necab3, Prkcg, Dclk1, Rsph10b, Rgs16, Clmn, Chn1, Lemd1, Pdlim7, Pde7b, Rasl10a, Mef2c, Ak5, Rgs20, Sema7a, Mdfic2, Itpka, Fosl2, Rxrg, Moxd1, Matn2, Bcl11b,
Kalrn, Tnnt1, Sdk2, Tacc1, Camkv, Akap5, Gpr83, Phkg1, Plk5, Ccni, Kcnv1, Ankrd33b, Camk1g, Ier5, Cxcl14, Rerg, Otof, Vip, Fam131a, Ptpn5, Drd2, Kctd1, Ptgs2, Lypd1, Hrh3,
Grm3, Pmch, Kcnip2, Kcnh3, Lingo1, Septin5, Plpp6, Plekhg1, Ptk2b, Trpc6, Egr3, Dusp14, Catsperz, Sst, Wipf3, Igfbp5, Cplx3, Rspo2, Lzts3, Syndig1l, Adora2a, Camk2a, Dmkn, Spag5, Ccn2,
Arpp21, Cacna2d3, Ppp3ca, Gng7, Rasgef1b, Rasd1, Arg2, Sdr39u1, Pde10a, Ryr1, Cracdl, Ppp1r1b, Igfbp4, R3hdm1, Myh7, Wfs1, Nab2, Dio2, Drd1, Il33, Lyrm4, Npy, Limd2, Rasd2, Arhgef17,
Pdyn, Etnppl, Alox12b, Nlk, Ppp1r1a, Extl1, C1ql2, Grp, Tmem121b, Smoc2, Ttyh1, Bdnf, Rasgrp1, Fancd2, Syt7, Gpr6, Dnai1, Rgs2, Galntl6, Erc2, Plxna2, Ddit4l, Elapor1, Plxnd1, Ctxn1,
Nnat, Arpp19, Pcp4, Rin1, Asb11, Dnah1, Rgs14, Nr4a2, Pradc1, Stard8, Adgrb2, Slc6a11, Col19a1, Dlgap2, Zmynd8, Slc39a2, Nwd2, Rasgrp2, Cck, Atp2b1, Arhgap32, Zmat4, Npas2, Dgkb, Tle2,
Gsg1l, Pde1b, Nptxr, Pitpnm2, Lmo4, Lpl, Gp1bb, Dkkl1, Tnnc1, Gpr88, Kcnb1, Hrk, Trmt6, Sec14l1, Ngef, Cnih2, Enc1, Pthlh, Hs3st2, Tafa1, Ido1, Col6a1, Adcy5, Psrc1, Prkg2,
Rgs4, Prkcd, Adamts3, Ier5l, Crym, Ramp3, Avp, Pdp1, Ecel1, Prkce, Kcnq5, Camkk2, Kcnj9, Cdk5r1, Ankrd63, Phyhip, Doc2a, Tspan5, Lamp5, Syt17, Scn4b, Npy2r, Bsn, Ovgp1, Syt6,
Fbxw7, Oxt, Cplx2, Acvr1c, Neto1, Hpca, Penk, Slc6a2, Ttc14, Slc1a2, Pitpnc1, Nppc, Pmepa1, Crhbp, Syne1, Pdzd2, Glul, Rab3c, Actn2, Rilpl1, Pcsk2, Epop, Myo5b, Lin7b, Sipa1l1,
Cfap300, Cacng3, Kctd4, Insl5, Rhbdl3, Dlg4, Capn3, Ssbp4, Cpne7, Aifm3, Ccl25, Dpf1, Bhlhe40, Iqgap2, Klf10, Myl4, Qrfpr, Itih3, Inf2, Mprip, Cpne9, Sema4a, Sh2d5, Agt, Necab2,
Myh6, Aldoc, Baiap2, Vxn, Shank3, Spink8, Dgkz, Arc, Dlgap1, Synpo, Rskr, Tamalin, Kcnma1, Hlf, Crh, Hspa1b, Mei1, Homer1, Cenpw, Neurod6, Ccdc3, Mast3, Nrn1, Psd, Crip2,
Ddn

Study: GSE3621
